Gene list: Olanzapine_HepG2/C3A
Species: Homo sapiens
Database: Harmonizome dataset Tahoe Therapeutics Tahoe 100M Perturbation Atlas
Description: Olanzapine perturbation in HepG2/C3A cell line (Tahoe Therapeutics)
Set type: drug perturbation
Association: gene-drug perturbation associations by differential expression of gene following drug perturbation
Measurement: gene expression by RNA-seq

Increased expression (100):
AKAP12, SPTBN1, HIVEP2, PDLIM5, HSP90AB1, VEGFA, TF, MYH9, FAM107B, CRIM1, DSPP, PLIN2, INTS6, ERRFI1, ATXN1, GBE1, ABTB2, SAMD4A, HSPA5, AGAP1, APLP2, DCBLD2, FLNA, KYNU, TNS1,
ERN1, EEF2, PLEC, RPS12, KRT18, SVIL, DIAPH1, HNRNPA2B1, MYO1E, PPP1R15A, MACF1, DTNA, TLE4, HMGA1, PALLD, STC2, HSP90AA1, MBNL2, RBM19, NFE2L1, LAMC1, SEPTIN9, ASPH, FERMT2, DUSP16,
FAT1, CDPF1, HNRNPA1, GAREM1, SLC9A1, SPTAN1, ASAP1, GFPT1, ACSL5, IGFBP1, CANX, CLIC4, LIMS1, DNAJA1, CTNNAL1, HSPA8, RPL3, KRT19, STK17A, ADARB1, ARIH1, USP47, EFNA1, MBNL1, SLC41A2,
HSPD1, DNAJC3, ATP2B1, KDM4B, AHSG, TOP1, LMO7, EGFR, KIF21A, SHB, MCL1, NPM1, NDRG1, NRIP1, ZMIZ1, NCOR2, OSBPL8, SLC7A11, ATF7IP2, FTH1, PTPRN2, FHIP1A, COL7A1, RPS7, CCNYL1

Decreased expression (100):
- IGF2 (insulin like growth factor 2)
- SERPINA1 (serpin family A member 1)
- APOB (apolipoprotein B)
- SERPINE1 (serpin family E member 1)
- GPC3 (glypican 3)
- GAPDH (glyceraldehyde-3-phosphate dehydrogenase)
- TIMP1 (TIMP metallopeptidase inhibitor 1)
- MT2A (metallothionein 2A)
- GPC6 (glypican 6)
- ELL2 (elongation factor for RNA polymerase II 2)
- EHBP1 (EH domain binding protein 1)
- APOA2 (apolipoprotein A2)
- ZMYND8 (zinc finger MYND-type containing 8)
- TM4SF1 (transmembrane 4 L six family member 1)
- SLC38A2 (solute carrier family 38 member 2)
- MAML2 (mastermind like transcriptional coactivator 2)
- RBM39 (RNA binding motif protein 39)
- ACSL4 (acyl-CoA synthetase long chain family member 4)
- ITGA2 (integrin subunit alpha 2)
- RERE (arginine-glutamic acid dipeptide repeats)
- LRMDA (leucine rich melanocyte differentiation associated)
- VPS54 (VPS54 subunit of GARP complex)
- JMJD1C (jumonji domain containing 1C)
- TMEM123 (transmembrane protein 123)
- FBF1 (Fas binding factor 1)
- DST (dystonin)
- TRIM26 (tripartite motif containing 26)
- FARP1 (FERM, ARH/RhoGEF and pleckstrin domain protein 1)
- STAT1 (signal transducer and activator of transcription 1)
- OSMR (oncostatin M receptor)
- ROCK2 (Rho associated coiled-coil containing protein kinase 2)
- ITGA1 (integrin subunit alpha 1)
- BMPR2 (bone morphogenetic protein receptor type 2)
- EML4 (EMAP like 4)
- MBNL3 (muscleblind like splicing regulator 3)
- RPLP1 (ribosomal protein lateral stalk subunit P1)
- FRMD5 (FERM domain containing 5)
- SCD (stearoyl-CoA desaturase)
- RPS21 (ribosomal protein S21)
- FNDC3B (fibronectin type III domain containing 3B)
- PDGFB (platelet derived growth factor subunit B)
- ZBTB20 (zinc finger and BTB domain containing 20)
- PTTG1IP (PTTG1 interacting protein)
- NPAS2 (neuronal PAS domain protein 2)
- EGR1 (early growth response 1)
- FN1 (fibronectin 1)
- UBE2D2 (ubiquitin conjugating enzyme E2 D2)
- ITPR2 (inositol 1,4,5-trisphosphate receptor type 2)
- FTL (ferritin light chain)
- RUNX1 (RUNX family transcription factor 1)
- PRAG1 (PEAK1 related, kinase-activating pseudokinase 1)
- LRRTM4 (leucine rich repeat transmembrane neuronal 4)
- TPT1 (tumor protein, translationally-controlled 1)
- RPL35A (ribosomal protein L35a)
- PLCB1 (phospholipase C beta 1)
- RRBP1 (ribosome binding protein 1)
- MAN1A1 (mannosidase alpha class 1A member 1)
- DOCK4 (dedicator of cytokinesis 4)
- SCN9A (sodium voltage-gated channel alpha subunit 9)
- MAP3K2 (mitogen-activated protein kinase kinase kinase 2)
- RAPGEF5 (Rap guanine nucleotide exchange factor 5)
- SOS1 (SOS Ras/Rac guanine nucleotide exchange factor 1)
- PLOD2 (procollagen-lysine,2-oxoglutarate 5-dioxygenase 2)
- NKD1 (NKD inhibitor of Wnt signaling pathway 1)
- LOC112694756 (uncharaterized LOC112694756)
- TM9SF3 (transmembrane 9 superfamily member 3)
- TPM4 (tropomyosin 4)
- GNAS (GNAS complex locus)
- SDC4 (syndecan 4)
- RPL34 (ribosomal protein L34)
- LMCD1 (LIM and cysteine rich domains 1)
- CP (ceruloplasmin)
- DNAH17 (dynein axonemal heavy chain 17)
- NFIA (nuclear factor I A)
- ACSS3 (acyl-CoA synthetase short chain family member 3)
- MTUS1 (microtubule associated scaffold protein 1)
- ENO1 (enolase 1)
- FERMT1 (FERM domain containing kindlin 1)
- SOX5 (SRY-box transcription factor 5)
- RPL11 (ribosomal protein L11)
- ATP1B1 (ATPase Na+/K+ transporting subunit beta 1)
- EPAS1 (endothelial PAS domain protein 1)
- IER3 (immediate early response 3)
- ITGB1 (integrin subunit beta 1)
- CTSB (cathepsin B)
- PARP14 (poly(ADP-ribose) polymerase family member 14)
- H1-0 (H1.0 linker histone)
- ABTB3 (ankyrin repeat and BTB domain containing 3)
- RPL32 (ribosomal protein L32)
- SLC6A14 (solute carrier family 6 member 14)
- RIGI (RNA sensor RIG-I)
- PLEKHA1 (pleckstrin homology domain containing A1)
- PTBP3 (polypyrimidine tract binding protein 3)
- TNFSF14 (TNF superfamily member 14)
- PHF21A (PHD finger protein 21A)
- LPGAT1 (lysophosphatidylglycerol acyltransferase 1)
- AFF4 (ALF transcription elongation factor 4)
- GCC2 (GRIP and coiled-coil domain containing 2)
- RPS13 (ribosomal protein S13)
- SLF2 (SMC5/6 complex localization factor 2)
